EFL1
Homo sapiens, CM4AI KOLF21J CRISPRi Gene Perturbation Atlas, Harmonizome

Up-regulated genes (289):
A3GALT2, ABCC11, ABHD15, ACIN1, ADAM20, AJM1, AKAP14, ALOX15B, ALPK1, ANGPTL8, ANPEP, APOL6, APOLTP, ART3, ATOH7, B3GNT9, BAX, BEX4, BRD10, BRDT, BSPRY, BTK, C12orf42, C16orf54, C17orf78,
C1QTNF12, C6orf58, C7orf25, C8G, CAMSAP1, CASQ1, CBX7, CCDC198, CCN5, CD226, CD96, CDH15, CDNF, CLU, CNTF, COL8A1, COPS6, CRYBA4, CSF1, CTF1, CTTN, CTXN2, CXCL17, CYB5R4, CYP3A43,
CYRIB, DAB2IP, DAND5, DAW1, DDTL, DIPK1C, DLGAP3, DPH1, DPRX, DRD2, DYDC1, EHF, EIF1B, EIF4E2, ELOC, ENTREP2, EPPIN, ERRFI1, F2, FAM221B, FAM53C, FAT3, FBXO28, FCRLB, FGD2,
FIMP1, FLT3, FOLR1, FSTL4, FXYD3, GDF5, GGTA1, GJB1, GNAT3, GOLGA7, GPAT2, GPR83, GRIN3B, GRK1, GTF2A1, H2AC13, HCRTR2, HELZ, HEY1, HIGD2A, HLA-DMB, HLA-G, HMGCLL1, HOATZ, HSD17B8,
HSF5, HSPB1, HTR3B, ICAM5, IFIT1, IGFL3, IGIP, IGSF5, IL10RB, IL21R, IL2RA, INSYN2B, ISM2, JHY, KCNH4, KCNJ3, KCNJ8, KHDC1L, KIF17, KIF2C, KIF5A, KLB, KLHL1, KLK11, KRTAP5-11,
LAMA4, LAMB4, LCT, LDHD, LECT2, LOC124906010, LPL, LRRC53, LY6G5C, LYG2, MAGEL2, MANF, MAP1LC3C, MAP3K19, MC5R, MEIOB, MLF2, MMP21, MRLN, MRPS28, MST1, MTG1, MYF5, MYOT, NAT16,
NATD1, NDUFA10, NDUFA5, NECTIN4, NFAM1, NFASC, NLRC4, NLRP6, NOL3, NOXO1, NPAP1, NPNT, NRROS, NT5E, NUTM2B, OC90, ODAD1, OLAH, OR10A5, OR10AG1, OR2AG1, ORAI2, OTOP2, OVOL1, OXSM,
OXSR1, P2RX2, PAX3, PAX8, PCDHGB1, PDZRN4, PEX10, PF4, PGR, PHF1, PIAS1, PIH1D2, PJA1, PKHD1L1, PLAAT1, PLCZ1, PLP2, PLPP1, PON1, PPEF1, PPP1R14C, PPP1R16A, PRDM14, PRKD2, PRR23A,
PRTG, PSMB5, PSORS1C2, RAB27A, RAB3IL1, RAC1, RAD23A, RFX8, RGS3, RGS9BP, RHCE, RIN1, RLN1, RNASE2, RNF26, RNF7, RPL11, RPL12, RPL37A, RPL5, RPS12, RPS6, RPS9, RSPH10B, RUMY1,
RXFP1, SAXO5, SCFD2, SERINC3, SFTPB, SGCG, SH2D1B, SIRT4, SLC16A6, SLC22A9, SLC26A7, SLC4A11, SLCO1C1, SMOC1, SMPD4, SPACA5, SPATA22, SPINK14, SPMIP10, SPRYD3, SSH3, STAP1, STING1, SUN3, SVEP1,
SYCE3, SYCP1, TAL2, TBC1D10C, TCEAL1, TERF1, TEX36, TFF3, THSD1, TLDC2, TMC2, TMEM191C, TMEM217, TMEM275, TMEM61, TMEM82, TMIE, TMIGD2, TMPPE, TMPRSS4, TNFAIP3, TP63, TRIM34, TRPM1, TSGA10IP,
TUBA4B, TUBB2A, UBE2L5, VSIG10L2, VWC2L, WDR87, WFDC11, WNT5A, ZFAND2B, ZFP3, ZNF324B, ZNF432, ZNF491, ZNF580
